Organism: Homo sapiens
Source: Harmonizome dataset Tahoe Therapeutics Tahoe 100M Perturbation Atlas
Set type: drug perturbation
Association: gene-drug perturbation associations by differential expression of gene following drug perturbation
Measurement: gene expression by RNA-seq

Increased expression (100):
TXNIP, GPRC5A, GAPDH, SLC4A7, P4HB, CENPF, GBE1, ZFP36L1, UACA, CDK19, SDK1, MSN, LRRFIP1, VMP1, ESYT2, BNIP3L, DOCK11, MEF2A, CAPRIN2, HSP90AB1, MYADM, ANKRD12, AKAP9, SETD5, PIAS2,
SLK, PLIN2, RAI1, FOSL1, CITED2, RPS12, VEGFA, NGLY1, ERRFI1, NFAT5, POTEF, PCBP2, ANKRD36, TMEM41B, TOP2A, SRRM2, PRKRIP1, IBTK, MINDY2, PHLDA1, TIMP2, ANGPTL4, ATRX, BCKDHB, P4HA1,
FNIP1, MKI67, EFNA5, WASF2, YEATS2, DDX41, ARRDC3, EGR1, SET, KLHL24, KTN1, ACBD3, ANP32B, RPS6, HJURP, RPL21, GPAT3, DCAF7, TMTC2, HMGA1, ENO2, TMF1, GYS1, ESCO1, PGM3,
TNFRSF6B, CD109, HILPDA, OFD1, NPHP3, SLCO4A1, RPS23, NDRG1, GOLGB1, CFAP96, PHF3, PDE4D, AKAP10, ZFP36, PLEKHA4, FHIP1A, SPIRE1, OPTN, HDGF, TANC2, PPP1R18, TOP6BL, ZKSCAN1, ZBTB25, SNX14

Decreased expression (100):
HSPA5, CD44, SMURF2, TMSB4X, TP63, TMSB10, TXNRD1, DST, LOC112694756, HNRNPA2B1, SCD, APP, PSD3, WARS1, RUNX1, AHNAK, ERO1A, SEMA3A, TRIO, PHLDB2, VIM, SEMA3C, ZFAND3, DPYD, HSP90AA1,
PARP14, ADGRG6, SPAG9, FMNL2, RIGI, SP100, ACTG1, NPAS2, CADM2, CMIP, DDX60L, STAT1, DYNC1H1, RNF213, IMMP2L, RGS4, ASAP1, EEF2, EIF4A1, KDM3A, CFAP299, BCAR3, ZBTB38, FUS, DLG1,
DDX5, RBM39, ZC3HAV1, LDHA, ASAP2, PGK1, NAMPT, HSP90B1, SRGAP1, PLSCR1, UBR4, RAB7A, OLA1, ZNF217, RPL4, TMEM123, SERPINB9, CDK6, ARF1, HNRNPH1, IFIH1, NCEH1, SLC38A2, BIRC3, LPP,
SMAD3, BICD1, TFRC, ITGB1, WDR45B, EMP1, EPHA4, HDLBP, IGF2BP2, NAP1L1, DNAH14, LARP4B, PDE10A, ANKRD28, AFF4, USP34, EZR, YBX1, VCL, SMYD3, PPP2R2A, BIRC2, EIF4A2, NF1, MARCHF6

Gene list: Proglumide_MIA PaCa-2
Proglumide perturbation in MIA PaCa-2 cell line (Tahoe Therapeutics)
